Organism: Homo sapiens
Source: Harmonizome dataset CMAP Signatures of Differentially Expressed Genes for Small Molecules
Set type: small molecule perturbation
Association: gene-small molecule associations by differential expression of gene following small molecule perturbation
Measurement: gene expression by microarray

Increased expression (98):
- MFAP3L (microfibril associated protein 3 like)
- B4GALT1 (beta-1,4-galactosyltransferase 1)
- CEACAM6 (CEA cell adhesion molecule 6)
- SPTBN1 (spectrin beta, non-erythrocytic 1)
- POMT2 (protein O-mannosyltransferase 2)
- KANSL1L (KAT8 regulatory NSL complex subunit 1 like)
- BAZ2A (bromodomain adjacent to zinc finger domain 2A)
- STAG3 (STAG3 cohesin complex component)
- AMDHD2 (amidohydrolase domain containing 2)
- SMYD5 (SMYD family member 5)
- SYMPK (symplekin scaffold protein)
- RAPGEFL1 (Rap guanine nucleotide exchange factor like 1)
- LMNA (lamin A/C)
- ZNF222 (zinc finger protein 222)
- DTX2 (deltex E3 ubiquitin ligase 2)
- RPL10 (ribosomal protein L10)
- CSHL1 (chorionic somatomammotropin hormone like 1)
- DDR1-DT (DDR1 divergent transcript)
- PRICKLE3 (prickle planar cell polarity protein 3)
- CNR2 (cannabinoid receptor 2)
- TMSB15A (thymosin beta 15A)
- COX4I1 (cytochrome c oxidase subunit 4I1)
- HCFC1 (host cell factor C1)
- CUZD1 (CUB and zona pellucida like domains 1)
- ETNK2 (ethanolamine kinase 2)
- FBXO21 (F-box protein 21)
- LGALS9 (galectin 9)
- TSSK2 (testis specific serine kinase 2)
- RGS12 (regulator of G protein signaling 12)
- LOC257152
- RUSC2 (RUN and SH3 domain containing 2)
- NEURL1 (neuralized E3 ubiquitin protein ligase 1)
- ZNF446 (zinc finger protein 446)
- ADARB1 (adenosine deaminase RNA specific B1)
- NCLN (nicalin)
- GLS2 (glutaminase 2)
- DNAL4 (dynein axonemal light chain 4)
- FZR1 (fizzy and cell division cycle 20 related 1)
- HMGB3P1 (high mobility group box 3 pseudogene 1)
- CELSR3 (cadherin EGF LAG seven-pass G-type receptor 3)
- COLEC10 (collectin subfamily member 10)
- PLAC8 (placenta associated 8)
- CROCC (ciliary rootlet coiled-coil, rootletin)
- RARG (retinoic acid receptor gamma)
- IBA57 (iron-sulfur cluster assembly factor IBA57)
- RPP25 (ribonuclease P/MRP subunit p25)
- MYBPC3 (myosin binding protein C3)
- EPB41L4B (erythrocyte membrane protein band 4.1 like 4B)
- PTGDS (prostaglandin D2 synthase)
- LRRC75B (leucine rich repeat containing 75B)
- OR2F1 (olfactory receptor family 2 subfamily F member 1)
- TG (thyroglobulin)
- SAMD9 (sterile alpha motif domain containing 9)
- PTPN18 (protein tyrosine phosphatase non-receptor type 18)
- TECPR2 (tectonin beta-propeller repeat containing 2)
- RAPGEF5 (Rap guanine nucleotide exchange factor 5)
- MLC1 (modulator of VRAC current 1)
- OTOR (otoraplin)
- BAHCC1 (BAH domain and coiled-coil containing 1)
- ELAVL3 (ELAV like RNA binding protein 3)
- ATG10 (autophagy related 10)
- UPF3A (UPF3A regulator of nonsense mediated mRNA decay)
- STX2 (syntaxin 2)
- SAFB2 (scaffold attachment factor B2)
- NDRG4 (NDRG family member 4)
- TIMM8A (translocase of inner mitochondrial membrane 8A)
- MBNL2 (muscleblind like splicing regulator 2)
- ATP6V1G2 (ATPase H+ transporting V1 subunit G2)
- PDE11A (phosphodiesterase 11A)
- ITGB4 (integrin subunit beta 4)
- CHST8 (carbohydrate sulfotransferase 8)
- CBFA2T2 (CBFA2/RUNX1 partner transcriptional co-repressor 2)
- SCIN (scinderin)
- HOXB5 (homeobox B5)
- WDR76 (WD repeat domain 76)
- PRSS22 (serine protease 22)
- UCP1 (uncoupling protein 1)
- BMP5 (bone morphogenetic protein 5)
- SIRAL2 (SIR2 antiphage like 2)
- ABCC2 (ATP binding cassette subfamily C member 2)
- PLCH1 (phospholipase C eta 1)
- TRIL (TLR4 interactor with leucine rich repeats)
- CALD1 (caldesmon 1)
- LY6D (lymphocyte antigen 6 family member D)
- COL7A1 (collagen type VII alpha 1 chain)
- HIC2 (HIC ZBTB transcriptional repressor 2)
- GHRH (growth hormone releasing hormone)
- SUGP1 (SURP and G-patch domain containing 1)
- VARS1 (valyl-tRNA synthetase 1)
- PTGER3 (prostaglandin E receptor 3)
- IL1RN (interleukin 1 receptor antagonist)
- PECAM1 (platelet and endothelial cell adhesion molecule 1)
- KCNAB1 (potassium voltage-gated channel subfamily A regulatory beta subunit 1)
- PLXNA2 (plexin A2)
- CD79B (CD79b molecule)
- GRM1 (glutamate metabotropic receptor 1)
- SAMD4A (sterile alpha motif domain containing 4A)
- MZF1 (myeloid zinc finger 1)

Decreased expression (100):
ACTG2, ADGRG2, AFAP1, AP1AR, AP4M1, ATAD5, BAK1, BATF3, BRAF, C1orf56, CATSPERZ, CCS, CDC37L1, CDC73, CDIP1, CHMP6, CIDEC, CRYBA2, DEPDC1, DIPK1A, DLL3, DPH2, ELP3, ERCC2, FAAP100,
FER, FXN, FZD3, GABPA, GATC, GHR, GNA13, HOXA2, HOXB9, IFT54, IGSF3, INCENP, IRF1, IRF6, KIAA0513, KIAA0753, KLF2, LNPEP, MECR, MOGS, MOXD1, MUM1, NDUFAF7, NECAP2, NFIL3,
NFKB1, NPM3, NR1H3, PALMD, PC, PCDHGB5, PCSK7, PCYT2, PEX13, PIGZ, PLA2G15, PLA2G7, PLEKHA6, POM121, PRR3, PSAT1, PTCD2, RIGI, RNF121, RNF31, RNFT1, RPL23AP32, SCAI, SEMA3A, SH2D2A,
SH3TC2, SIPA1, SLC1A3, SLC4A1AP, SNIP1, SOX12, SPEG, STBD1, STX4, SYTL2, TAF12, TAOK1, TCN1, TIMM10B, TPRA1, TRIM45, TRNAU1AP, TSPAN15, TSPAN8, TTC33, ZNF107, ZNF197, ZNF253, ZNF408, ZNF816

Gene set: metolazone-6292
